CPC008 MCF7 6H-ncgc00182371-01-10.0
Homo sapiens, Enrichr library LINCS L1000 Chem Pert

Set type: genes differentially expressed after treatment with a drug or compound
Resource: https://clue.io/

Up-regulated or higher (54):
RPL18, ZNF821, RITA1, ZNF91, HSPH1, CCL25, CDHR1, EDA, HEMK1, F11R, CCL18, ERLIN1, GPR22, MELK, CACNG4, EML3, TBC1D1, CLDN11, STIMATE, PLXNA1, HOMER2, FAM149B1, CACNG5, CCDC25, ADH5,
LAP3, KNL1, DGCR11, ZNF586, GYG2, ENSA, PRB1, DDR2, DICER1, PLXDC1, CLDN7, IFNA2, HNF4G, ATP2B4, PTK2B, IGHM, DPYSL3, HHEX, RFPL2, GNAS, MBNL1, ARID1A, ATXN7L1, HSP90B1, BNC2,
DTL, CNTN1, SH3BP5, AGRN

Down-regulated or lower (43):
AOX1, SATB1, RXYLT1, FOXG1, CALU, PPP1R7, PRMT8, JADE2, HTR5A, CMPK1, IDH2, CALR, GPRASP3, CCNC, KAZALD1, LHCGR, ADAMTS7, PPP2R5B, GNPAT, IPO13, GDPD5, BABAM2, COPS7B, TBC1D9, NALF2,
NRTN, OPLAH, SLC26A1, RAI14, NRSN2, COPS8, PPIE, IL1R1, AAK1, MSRA, HOXB8, DUSP3, CRCT1, KRIT1, CTSE, TACC2, CAPNS1, ATP9A
